ATM KNOCKDOWN HUMAN GSE1676 SAMPLE 1865
Homo sapiens, KEA3, kinase perturbations GEO library

Content: genes that change after a single kinase is perturbed (GEO study)

Genes (290):
RPA1, NIPSNAP1, RTCB, SNRPF, TUBB3, LBR, ELOVL5, EIF3CL, H3P6, DEK, GMNN, RTL8C, PUDP, NDUFS5, UBL5, SPAG7, PSMD7, SNRPC, KATNB1, NUCKS1, RANBP9, VIM, FHL1, PTMA, H1-2,
CBX1, EMC8, ATXN10, NELFE, HDAC6, KDELR2, MACROH2A1, CCNG1, ATP5F1D, PSMD1, SKIC2, EEF1E1, SRP19, DNMT1, RPL17, LSS, XIST, SMARCA4, SOX4, RPL10A, PITPNB, GABARAP, MYD88, G3BP1, PIK3R3,
RPS28, EIF3G, H2BC12L, DNPH1, SC5D, PARP1, HAX1, PTOV1, SLIT2, TUBB4B, CD99, CDC5L, NDUFB2, PI4KAP2, CYB5R3, FBN2, MTCH1, HLA-A, COX4I1, HNRNPM, GABARAPL2, COX7A2, RNF4, RPL23, SLC39A6,
E2F3, CSDE1, TPR, MAP1LC3B, AKR1B1, TOMM22, BAG6, TMSB15A, GGA1, PABPC3, ANXA5, ZNF207, HYOU1, RPS8, GPX4, IER3, RPL23A, RPS7, HLA-C, SNHG32, CAPN2, ATP5F1E, RBM4, FDPS, DRG1,
COPS3, FOXO3, HEY1, COX6A1, AASDHPPT, DDX39B, RPS4X, STARD7, EIF4G2, RAB5IF, MARCKSL1, LSM7, ACO2, PCSK1N, UQCR11, RPS27L, BYSL, H2AZ1, ARF4, UQCR10, UBB, SNRPD3, ID4, MYL6, ABCF1,
RPS27, PRPF8, TNFAIP3, ATF3, TP53, MRPL49, ACACA, ADAR, H2BC5, CD83, MAGED1, NDUFA2, ACTG1, TIMM8B, CYCS, PDHA1, CCNI, NDUFA6, TMSB10, KDM6A, HSPA8, YBX3, RAB9A, MCM3, DYNLL1,
CSNK2B, HSP90AB1, ZNF24, MEA1, USP14, TXNL4A, GPC3, EEF2, SCML1, FOXC1, PEA15, EIF1AX, TYMS, UBA1, GINS2, TUBB, CARHSP1, HMGN1, UFD1, FLOT2, H2AZ2, LAPTM4A, PSMB1, NUP153, KHSRP,
RND3, CSRP2, CIRBP, TPP1, MSL3, PSMA2, MBD3, YWHAE, ATP6V1F, RC3H2, LAMP1, SMARCE1, ITGAE, PSMA1, TIMM17B, ECI2, RPS18, ARAF, ARPC1A, H4C3, GTF2IP1, PSMG2, UCHL1, PRRC2A, G3BP2,
RPL34, POLR2E, TTC3, NDUFV2, TFAP2A, FBXO7, MRPL40, USP9X, EEF1A1, FXR2, PACSIN2, PIN4, XRCC6, CDH2, MAGED2, TIMM13, NDUFB11, GEMIN4, RPL26L1, VAMP3, MRPS7, HMGN2, AGPAT1, SEPTIN2, SRSF7,
PAFAH1B1, PDF, RPL13, YBX1, EIF4ENIF1, MCM5, SSR2, TRAPPC2L, RPL38, CLTC, PIN1, HSD17B10, CUTA, SRSF6, TAPBP, ZBED1, GSTA4, H2BC12, UQCRQ, ACTB, MAP2K2, USP22, ATP5MC2, MIF, MCL1,
H2AC18, UXT, SAT1, PFN1, BRD2, UBE2D3, NGRN, RAC1, DGCR6L, PARK7, TPT1, PPP4R1, GOT2, NONO, NDUFC1, VCAN, HUWE1, IFT27, RPS10, OFD1, NFKBIA, SLC25A3, TXNL1, PSMB3, USP11,
SQLE, RANBP1, COXFA4, FAM8A1, RPS3A, MORF4L1, GNB1, TSC22D1, SMC1A, TAF10, PRPS2, RPL19, STK38, RPL36, EIF3D
